Gene list: CRCGN016_MCF10A.TP53.M_24H:J01
Species: Homo sapiens
Database: Harmonizome dataset Carcinogenome Chemical Perturbation Carcinogenicity Signatures
Description: tiabendazole 101.47 um perturbation at 24 h in MCF10A.TP53.M (Carcinogenome)
Set type: small molecule perturbation
Association: gene-small molecule perturbation associations by differential expression of gene following small molecule perturbation
Measurement: gene expression by L1000 assay

Increased expression (14):
MAPKAPK5 MEF2C SLC37A4 GNAI1 EDEM1 H2BC21 MYBPH CTNNAL1 CENPB SLC25A13 H2BC12 CCDC81 PMM2 CRELD2

Decreased expression (13):
HMG20B KRT14 TARBP1 CRK UFM1 TUBB6 TRAPPC3 MSN IGFBP7 ISOC1 PCCB CREB1 CNDP2
